CRCGN012_HEPG2_24H:M13
Homo sapiens, Harmonizome dataset Carcinogenome Chemical Perturbation Carcinogenicity Signatures

2,2',5,5'-tetrachlorobenzidine 40.0 um perturbation at 24 h in HEPG2 (Carcinogenome)

Set type: small molecule perturbation
Association: gene-small molecule perturbation associations by differential expression of gene following small molecule perturbation
Measurement: gene expression by L1000 assay

Increased expression (1000):
CDPF1, ABCC5, ETS1, FOSL1, PPP1R13B, BZW2, SQOR, ABHD4, TERT, UBE2L6, NOTCH1, CIAO3, P4HTM, TIMP2, OXCT1, ALAS1, SHB, NFKBIE, MSRA, E2F2, HSPA1A, H2BC21, STAP2, IFNAR1, ST3GAL5,
SOX2, PPARG, PMAIP1, LCN2, HSPB1, EGR1, IL1B, TXNRD1, KIFBP, NFKBIA, MLLT11, LPAR2, EDN1, SLC27A3, JADE2, PLA2G4A, UBQLN2, PTK2B, CSK, STX1A, TRAPPC6A, TP53BP2, SMIM40, FRS2, PIK3CA,
RELB, LYN, HSPA6, PLA2G2F, BAD, ARHGEF2, FUT1, CXCR4, MAMLD1, SPATA7, TENT4A, EPN3, H2BC12, ADGRE5, FBXL12, PAF1, GADD45A, FAIM, KLHL21, SNX7, MCOLN1, FGFR2, INSIG1, CNPY3, BAG3,
ARL4C, STIMATE, NR3C1, JUN, RUSC2, CLEC5A, DNAJB1, ZFP36, SOX4, MMP1, CLDN14, SOCS2, DNMT3A, DGKB, CEBPD, GAN, GHR, ZNF589, CSGALNACT2, LARP6, TIPARP, DFFA, CHAC1, GRB10, CPSF4,
CTSD, CAB39L, SMNDC1, RAB11FIP2, SLC9A3, KIAA0513, MUC1, MMP2, PRKCQ, ZNF235, OCM2, IKZF1, KITLG, CSNK1E, BEST2, RAC2, CDK5R1, MYO5A, RPS6KA6, JHY, GJB5, ALOXE3, ROBO3, GRIK4, OR10H3,
NCF2, NVL, POU6F2, NPHP1, MOCS1, ANXA1, HAO2, POU4F3, RNF44, HDGFL3, RFX3, GDAP2, CYSLTR1, TBXA2R, PRMT8, LOC100652777, EID1, LCOR, GATA3, ZNF35, TFAP2A, TSC22D3, WDR55, MAPK8, ZNF180,
ZNF557, HPSE, IL4R, SPIN2A, AIRE, MEST, IL1RAPL1, ATP11B, CCL2, ICAM5, GJA9, TRPM6, ELMO3, CAMSAP2, TES, ZBTB3, TAF4B, GPER1, STYK1, PRRG2, RGS20, CGRRF1, FOXD3, GPR63, IL37,
TRIB1, ARL14, ATF3, KCND1, MAGIX, GFOD1, PTTG2, ANKS1B, REM1, CNGA1, PRKCE, GCNT4, RXFP3, ASMT, UST, RRS1, PARP6, PPARD, WDR25, CAMTA2, KLF7, OR2B6, TEX11, ZNF254, FGD6,
CRX, KDM6B, GPR50, SNX13, IER5, NR1H2, ANO1, ABHD6, BUB1B, AJAP1, TACR2, TRIM49B, EFNA2, CCL1, CACNA1C, ZNF225, CNTNAP3B, B3GALT4, LGALS13, PRSS22, MAGEA9B, ZNF222, FRMPD4, RBPJL, AIPL1,
CLK3, STXBP5L, YIF1B, HCN4, KDM5A, SLC28A3, EMX1, CD9, CYTH2, B3GALT5, CNTN5, MICALL1, PLP2, FOLR3, GUCA2B, GPRC5D, TREH, MICB, NME8, GRK1, PDE6H, TRIM13, CHRNB4, LOXL1, HTRA1,
WDR47, BBS7, MMAB, CASP10, NHERF4, POLD4, DDX10, IL11, CA7, PRRG3, MLNR, MC3R, TRIM62, ARMCX5-GPRASP2, EPHB2, ADAM30, MMP24OS, CACNG2, FAM246A, SPATA17, NABP1, TMEM156, STX4, MAPK4, IMPG2,
IL26, CENPQ, CDH9, TGFB2, NMBR, CRYBA4, DOT1L, FOXN1, DDIT4, RPS6KA2, EXOC6B, B3GNT3, B4GALNT1, CNGB3, C2CD2L, PRDM9, TREM2, MVP, IL17F, GABRA5, CDC42EP3, ABCG4, PTPN14, BIRC2, LRIT1,
TP73, FMNL1, GRB7, HCRTR1, CETN1, PPP4R4, TRAPPC14, OSGIN2, CHST4, CASR, FBXO28, IRAG2, SLC13A1, TCIRG1, UCP1, CALHM2, KRTAP2-3, LRAT, AXL, AANAT, RIPK1, SYNGAP1, VPS37B, ZNF423, KCNJ5,
ELF4, PRND, UPK2, GJB4, PDGFB, NPBWR2, H2AB2, RCVRN, HOXA3, MSR1, ABHD5, CHD6, FOXH1, GRAPL, CACNG3, RTL8A, SLC6A5, C5AR2, ST8SIA2, CRYGA, ABL1, GRIN2A, FBXL7, USH2A, C2CD2,
P2RY4, CIRSR, KCNE1, KRT37, TRPC6, RPL39L, RBMS2, TFF2, ULK1, NHERF2, AKAP5, ARHGEF9, PSORS1C1, SLC15A3, ZBTB39, CLDN7, CHRM2, ZNF362, ZNF155, CEP97, GPR173, ADAMTS20, GABRR1, HPCA, PTCRA,
BLZF1, HIVEP1, RPE65, LOC128125814, GPR162, SH2D3C, FGF8, TOMM34, PTPN21, PPP1R13L, GPATCH2L, CPNE7, KAT6A, NECAB2, ADORA3, BTNL2, CYP4F11, PELI1, SACK1E, FEZF2, SPSB1, F11R, TBX5, KLF8, TBC1D17,
DNAJB5, CTBP2, STK10, SLC36A1, OMP, ZNF227, MAGEC3, ZNF75D, TIGD6, TEX12, MCPH1, A4GNT, GBX2, TNFRSF13B, KNL1, SSTR4, NEUROG2, BRSK2, KCTD5, PTK2, SLC22A13, ZNF682, ULBP2, TLR3, ACOXL,
ANO10, PRDM10, CNOT4, NRBF2, SYT1, ITGA5, NTN1, IMPG1, ZBTB7C, FOXD1, EPHA3, CDC42EP1, COL4A1, EPHB1, SCRT1, MAPK12, NXPH3, SEMA7A, MAGEB3, GJA8, ANP32D, HS3ST2, ZNF141, GLRA3, MTNR1A,
HEYL, NRDE2, BACE2, SHC1, OR7A10, NKX2-8, BPY2B, TAS2R8, NOL3, SAXO6, PLCH2, ADRA1D, EVI2A, PSORS1C2, CALCR, TGM5, CHRNB3, USP53, FSHR, DOC2B, SERPINB2, FOS, HTR3B, CACNA1E, SLC5A12,
RAD21L1, ONECUT1, ST7L, PPP2R5E, RPGR, AQP8, ANGPT2, P2RX1, SH3BP5, WNT1, IFNA5, PRAF2, AIRIM, RCBTB2, MMRN2, MYCT1, ACOT9, MON1B, ATG12, GHSR, CCKAR, TRIM46, GPC5, PCDHB11, CCDC144A,
OVOL3, WNT6, CLPX, TERF2IP, NRXN1, ANGPTL2, CORT, MTM1, PWP2, ADIRF, REPS2, TAS2R3, CASS4, HROB, ZNF385D, TAS2R13, IFNA8, MC5R, ATXN3, HSD3B2, TCEANC2, DGKA, AVPR1A, PHF14, PTPRR,
LPAR1, ZNF613, MYH15, SSX1, OPN1MW3, GNAT1, FABP2, SH3TC2, TRNAU1AP, PPEF2, NKX6-1, H2BC17, ZNF442, PLAU, STS, GABRA4, HOXA2, NOX3, ZNF34, TEX28, IL12A, DNAL4, SPINT1, RAG2, LRRTM2,
BPHL, PCDH11X, MMP10, CACNA1F, CAV1, CCDC68, THBS3, TACR3, SLC7A4, GHRH, ST8SIA3, SCN7A, OPN1SW, ZFR2, OVOL1, CABP5, CCDC121, GCC1, GNAT2, TBCC, ADAMTSL4, DLGAP1, PPP1R15A, CD1B, TESK1,
H3-4, GFPT1, SORCS3, ADAM20, S100A5, KLHL36, ZFYVE26, OR2W1, DNAJB2, TDRD3, ZNF3, TRIP11, CCDC57, PLCL1, FBXL18, OCLN, FOXE3, APOBR, ALX4, VCY1B, RASSF9, GSTT4, IL9, DNAJC6, ZBTB5,
ZNF440, SLC6A9, IL1A, WDR44, RRH, SIGLEC8, GSC2, SERPINB8, ADAM11, CNTN2, NR1I3, TET3, CELA2B, RAVER2, TBC1D15, TRHR, SLC25A30, PRKAG2, IL4, LILRB5, BCL10, GLRA1, SNX16, IVNS1ABP, ERCC5,
TTC22, CABP2, ADCYAP1R1, ADCY10, SLC9A2, CPTP, SLC30A4, OR2F2, BSN, PLD2, SPICE1, IL18R1, KCNH6, SLC38A12, PCDHGA1, OR2C1, NCR2, LAMC2, GABRG3, VSX1, MED17, KIF5A, BNC1, CSRNP2, MAP3K14,
OPRD1, LINS1, SHH, PDE12, SCN2A, ESR2, GAS6, ABCG1, CAPN9, MAPK7, AGBL3, TRIM49D2, OR3A1, WNT7B, IKZF4, BAALC, GTPBP10, LOC100996750, AADAC, FAAP20, CELA3B, NMNAT2, ZNF343, RIMBP2, IAPP,
KIR3DL1, FRK, RAB25, TRIM8, TRPV5, EPHB6, TMOD2, GPR176, OR1A2, RORB, MKNK1, CEP41, FGF5, DUSP21, OR11A1, SAMD4B, WRNIP1, ELL, NTNG2, PREX2, LFNG, LPCAT4, HSPA1B, APOL5, SMPD3,
TTLL7, MYO16, TM6SF1, EXD3, GNG13, PLEKHO2, ZNF81, EIF5A2, CHIT1, TREX2, PAX4, PLCE1, MMP27, BTG4, FSTL4, PHAF1, FGF12, IFNA16, CHRNE, SRD5A2, DNTTIP2, ZNF280D, SIRT1, H2BC3, CRYBB1,
PARP11, GPR87, KLF6, CFLAR, GPR15, GRIK3, AICDA, SHC3, PIGA, CHRFAM7A, GNRH1, ULBP1, CDK3, HOXA10, BFSP1, OR2B2, KCNV2, TBX1, SCAMP5, FEM1C, KCNQ4, ZNF674, NXPH4, CA4, SPSB3,
GALR1, AP3B2, CUBN, LRRK1, N4BP3, ZNF80, CYP2C19, RIC3, GNRHR, EMC10, ADRB2, HHLA2, ACVRL1, MAGEB1, MAP7D3, KIR2DL4, PLEKHH3, COLEC10, MYRF, MCHR1, ZNF33B, IFNW1, KCNMB3, PCDHGA5, ZNF549,
RGL4, CBR1, INPP5K, PITPNM3, ATXN3L, KIF26B, CAMKV, DRD3, DHRS9, SEC14L4, NEUROG3, ZNF215, NLRP2, KIF21B, NECTIN1, CSNK1G1, TICAM1, PCDHGA11, ARHGAP32, GCM2, TRPC7, KCNK1, KRTAP9-9, HOXC5, CDHR5,
TRIM11, CAMK1G, ALKBH1, BAMBI, ZBTB6, ZNF780B, RNF25, GMFG, IL22, CSF1, TEC, GOLT1B, THAP10, NRL, IRGC, GUCY2F, GUCY2D, KLK15, ZNF804A, IKZF2, KCNA10, RRAS, RHBDF1, ASIC1, EFNA5,
HOXB8, EN1, KCNE2, C5AR1, INVS, NRP1, SSTR1, PICK1, ERVMER34-1, ZNF639, OR5I1, ZNF154, PHEX, PDE6C, OR2J3, TAS2R16, P2RY1, CLDN11, PRTN3, TRPC4, HES2, HNF4G, GPR25, RUNDC3A, TEF,
CLCN4, APOBEC3F, KIF24, INHBB, DNAH2, GNAI1, GABRQ, PAK4, NR2E3, ENOX2, CCDC9, CADM3, BACE1, KCNG2, LBX1, PCDHB1, B3GALT1, GJD3, CHRM5, SLCO3A1, ADPRM, AIFM2, MCCC1, ARHGAP22, TMEM223,
CBARP, ALDOB, CDY1, CEP57, TNFRSF11A, PLPP6, RTCA, FRRS1L, KHDRBS2, DGKE, DNASE1L2, P2RX6, IRS4, OR10H2, GPATCH3, ENTPD2, TAF1A, BMP10, SNAI2, FAM135A, COL19A1, CCRL2, DNAI4, PURG, WRN,
CRHR2, ZNF132, EMSY, ZNF234, NOX5, ASIC3, SLFN12, BMP3, MGAM2, FSCN2, ZNF471, LGI2, PLK3, MROH9, LIN7A, ZBTB33, CYP4A11, IFNA6, GRIN2C, CLTB, CST8, ADAM21, PPY, KRT81, PRKN,
RAB40A, HERC6, NXF3, LUZP4, NGF, KCNB2, THBS4, PPFIA2, LINC02854, SOX21, RNF122, ELOA2, KCNH1, CDKL5, PADI4, ATP8B3, PRKG2, ZNHIT2, SLC24A4, PIAS1, RMC1, CSPP1, MACO1, FZD7, ZNF585B,
ZNF391, PLPPR2, POU1F1, UPK1B, LHX3, GNL2, FFAR3, PPARGC1B, ZNF45, ABCA12, DNAH6, GCG, HID1, GPR37L1, SYNPO, KRTAP1-3, CEACAM4, SLC34A1, ZNF395, GUCY1A2, DRD1, WNT5B, GAL3ST4, ART4, LMAN1L,
DMTF1, BICRA, GPR45, TSC22D1, PAQR5, KCNAB3, FOXL1, HSD17B14, PNLIPRP1, TRPC5, KCNJ1, BCAT2, VPS50, CMA1, PLA2R1, GIPC1, BCAR3, SNAI1, TRIM3, THSD4, HTR2A, CDC14A, EPS8L1, PAPOLB, GPR85

Decreased expression (818):
B4GAT1, ETFB, GAA, TCTN1, HSD17B11, CDC20, SLC5A6, CD320, LRPAP1, ZDHHC6, UBE3C, SLC7A5, ALDOC, MELK, ADI1, ANXA7, AKR7A2, SACM1L, ARFIP2, RPIA, CRYZ, NNT, ABCB6, PEG10, NT5DC2,
SKIC2, PSMG1, FGFR4, YTHDF1, TSPAN4, HAT1, TRAPPC3, CCNA2, EPB41L2, PIP4K2B, RPS4Y1, BLCAP, BIRC5, GDF15, MRPL12, PUF60, TOP2A, NIPSNAP1, CEBPA, PCCB, LBR, MLEC, PGM1, STMN1, TIMM9,
POLR1A, GTPBP8, BLMH, MRPS7, CNDP2, USP6NL, CDC25B, SUV39H1, C5, GALE, ASPSCR1, PGAM4, TM9SF2, MYBL2, DAG1, DNAJA3, STK25, G3BP1, UGDH, MAP3K4, STUB1, PCBD1, DPH2, PARP1, PRCP,
TARBP1, POLR2I, PSME2, PLK1, DHX29, TWF2, FDFT1, COG4, SCARB1, DHRS7, GNAS, HSD17B10, NLRP2B, SLC2A6, CCDC86, CLTC, PLEKHJ1, PPP2R3C, PYCR1, HACD3, PLS1, AURKA, C2CD5, CHMP4B, PLOD3,
TBC1D16, TXLNA, BNIP3, POLE2, PROS1, NISCH, FKBP3, APOH, TMX1, CETN3, NUP85, HMG20B, AHSG, VDAC1, HMGA2, CDK6, PTTG1, PRPSAP1, PCNA, AMDHD2, PPIC, ZW10, IFRD2, PHKB, MRPL23,
EZH2, CCNB1, NAP1L4, LOC112694756, LGALS3BP, MYCBP, GTF2A2, PKIG, SLIRP, CPVL, APOB, STAT1, DDB2, AGL, BDH1, ANKRD17, IARS2, TATDN2, PSMB3, GLOD4, CRTAP, CCNB2, RFC2, APOA2, SLC25A13,
AGMAT, UQCR10, NRIP1, ITIH2, PSME1, MXRA7, EML4, SNRPF, SERPINF1, P4HB, WASF3, VKORC1, SERPINA7, SRPRB, PRKAR1A, NUP210, MRPL3, CDK4, BCL7B, EED, LSM6, ABCE1, CNNM3, CDK1, AK4,
GCSH, GOLGA8A, GPC3, KDELR1, U2SURP, CBFB, HERPUD1, ITGAE, CDKN3, RBBP4, ATP5MC3, ASCC3, AMBP, MBNL3, MED28, PEBP1, ATP5PD, SNRPD3, CPNE3, TPM1, COPS7A, RNPS1, APOA1, BST2, KDELR2,
PSMA3, DUS1L, NAE1, TFDP1, UBE2C, TLCD3A, SNRNP25, PDLIM1, HS2ST1, NDUFC1, KDM1A, MTTP, DCXR, FAH, ATP6V0E2, HNRNPR, GPS1, CAPZB, FN3KRP, ASF1B, SPTSSA, ERBB2, GGH, LGMN, PPP1CA,
LAP3, DHCR24, LYZ, SRSF2, ABCG5, S100A9, ELAVL1, CISD1, PCYT2, CMC2, ATRAID, FIS1, CHPT1, SPHK1, SUZ12, DHRS2, EIF3I, DYNLT3, TSPAN3, UTP20, HNRNPA2B1, DFFB, DHRS11, FABP1, QPRT,
MGST2, LSM5, QDPR, THOP1, TBC1D10C, TSEN2, EBAG9, ZNF443, HNRNPH2, PRUNE1, MRFAP1L1, SERPIND1, DEAF1, TBC1D3G, TFB1M, DEK, STAMBP, CBX3, RPS6KA3, TMEM147, MEMO1, ASAH1, TBC1D4, RALY, NELFCD,
COG7, KIF4A, LPGAT1, FGL1, ATP13A2, RRAGA, STX16, ERH, DTYMK, SPAG4, NDUFA1, LUM, CENPA, PSRC1, HDAC1, ALG8, TSKU, PLOD1, SPCS1, THAP11, PPP1CC, OGFOD1, PDIA6, PDIA5, GSTM2,
NME4, CYTH1, EIF2S3, TPX2, RPS27L, UBB, CRLF1, ANAPC1, MRPL17, SNRPG, RUVBL1, OLA1, NAT10, AGPAT5, IMPA2, NDUFC2, EIF4G1, APRT, RALGDS, TSPAN6, A2M, SRP54, HSPE1, ZNF106, HACD2,
PLOD2, SRSF1, PRDX1, DEXI, COCH, ENDOG, FKBP10, MTCH2, SRSF3, SNX17, PUM2, UBE2N, CTSC, CFI, TMEM248, SEC23A, CENPX, ATP5F1E, SPTAN1, RTRAF, CTSB, VAPB, HEATR1, NCAPG2, PYGL,
COPZ1, SLC25A10, MRGBP, TMEM177, CCL20, AMZ2, MRPS17, SMARCD2, TRIP13, SRMS, ABCB4, IL32, SAA4, CCT7, GNAI2, ABCF3, CSE1L, ALDH18A1, MAGT1, MZT2B, PAICS, LRIG1, ANKRD10, UGT2B28, PA2G4,
SEC61A1, SUB1, SMPDL3A, PUS1, LSM12, GTF2H5, PPP1R8, METTL8, TIMM10B, SAMM50, MDH1, CNIH1, FAM216A, PPID, METTL9, TLE1, PLA1A, DARS1, ZNF556, DCTD, STXBP2, TXNDC5, GRSF1, EXT2, APOC3,
ERO1A, SATB1, JPT1, GINS2, KANSL1, FGG, ASGR2, WDR1, SSR1, GLT8D1, RPL37, RPN1, GAMT, PHKA1, ZDHHC24, TIMELESS, SNX6, PIP5K1B, HNRNPA3, CHCHD7, TSLIG3A, SLC37A4, ABCB1, GINS1, NR0B2,
HDAC2, PDIA3, PTGES3, ENTPD6, LGR5, KPNA2, ZNF274, WDR82, IQGAP2, GID8, HSD17B12, GALK1, MAGED1, POLA1, SLC25A4, NPEPPS, CCS, LSM7, PPM1H, PDCD5, MAD2L1, GAS2, LMAN2L, SULT2A1, NEDD8,
NDUFB3, PIPOX, ATP7B, FKBP9, CASP3, GLB1, UGGT1, TOP2B, CTBP1, TACC3, MRPL19, TIA1, BUD23, BZW1, TCEAL4, RPL34, C1S, DECR1, XPNPEP1, COA3, MSRB2, RBKS, RPL23A, LSM4, UXS1,
PAFAH1B3, CST3, DDX19A, ATP5F1A, NAGPA, DDOST, LYPLA1, NPC2, MYDGF, SS18L2, CCNE1, ASGR1, ALDH1A1, APOM, SIAH2, RBM6, UBA2, SOAT2, KANK1, CHEK2, YIF1A, GGA2, XRCC5, POLR3K, FNBP1L,
SDHB, HMGB2, THAP12, MYL6B, NUTF2, DLGAP5, MRPL58, PCM1, CPB2, GFUS, CCDC47, SULT1A2, MZT2A, MRPL35, GPD1L, COX17, PSMD8, NDUFB4, COLGALT1, CLNS1A, GYS1, G3BP2, TK1, PCID2, TIMM13,
FAT1, ORM2, TYR, RPL41, TPCN1, HLA-G, ALG6, STAT3, TMEM106C, MYH10, NARS2, DDX1, GTF2IRD1, PFAS, SYNGR2, CNPY2, SLC19A2, APEH, ENY2, NENF, CSTF3, PRR7, UCKL1, P4HA1, PSMD10,
NUP43, CTSL, TMA7, DNMT3B, LMNB1, SNRNP40, MRPS16, PSMA6, PHF10, VRK2, SPTLC1, GEMIN6, MPHOSPH6, NCAPH, RRM1, FGA, BTBD2, DENR, RPS27A, SERPINC1, RPN2, RAN, IBTK, ZFP30, POLR2E,
MRPS30, ATAD2, CUL1, CD151, WDR77, NDRG3, DCPS, ZWINT, PEPD, RAD51C, ATG9A, CNOT7, COA4, FARP1, LYRM1, ABCC2, GALNT1, ATP1B1, CPNE1, HMMR, NPLOC4, ACSL3, MCM3, APLP2, LRP5,
SH3D19, PRMT1, UBP1, RPL36AL, EIF4H, ATP5ME, SERBP1, UBE2G2, DCK, TM9SF3, SLC25A11, RYK, RPL9, SLBP, GPX4, CENPM, TF, RPL36, RPLP1, RPS10, CHKA, ATP6V0B, RAB17, RACGAP1, PRPF6,
IL17RB, EFEMP2, SEC61G, CENPE, RPL32, EEF1A1, ATP1A4, RPS18, VGLL4, XPO1, RBM38, PGC, PMPCA, CAAP1, WSB1, SLC1A4, SUPT16H, PLIN3, P3H4, M6PR, RPS3A, RPL26L1, PRC1, OSBPL11, UBE2S,
NUP37, WDR12, GLDC, COX5B, PDLIM2, NME1, AK2, CGREF1, MLANA, AKT1, UXT, RNF126, UNC119B, GYG1, NDUFA8, AKIRIN1, TEX2, GYG2, PARN, XRCC6, RPL27, ENO3, TMEM9B, ARL6IP1, RPS29,
RELN, NELFB, GTF2I, RPS4X, RPS26, ZNF318, TMED2, OSBPL10, ERBB3, SPAG16, PHB1, PSMD14, CCT4, SPDL1, ELOVL2, GRPEL1, MBL2, SEPTIN9, DPM1, PPIA, CALCA, SMARCA4, EDF1, TOMM70, TASOR,
PAXIP1, FOXK2, VIL1, ICMT, HNRNPF, SSBP1, G6PC3, POGLUT2, SCML2, SSUH2, HMGCS1, ERP29, GRID1, VAPA, RNF123, ZNF586, IPO7, ACTA2, SCRN1, SRSF9, BBS1, DUSP6, DNM1L, TKFC, RNF114,
HNRNPU, GSAP, PGAP2, SNX5, GGCT, HEATR3, LOC107986346, CARHSP1, TM9SF4, EIF4E, DHFR, CYB5R3, ECHS1, RPA3, USP14, SLC17A9, NIP7, DUSP9, SEPHS1, PGK1, BANF1, BSG, MIS18A, CENPT, PRPF31,
SLC52A2, LXN, HSPA14, SYPL1, MKRN2, RPS13, NAA15, DONSON, DHCR7, RPS15A, PON2, ARL6IP5, MORF4L2, DIABLO, PRPF4, RBM42, HNRNPC, KLHDC3, ATP5MF, KRT18, NDUFA7, PLAC8, TUFM, MAP2K2, AGPAT1,
TSPAN14, MARCKSL1, KTN1, TGFBRAP1, ACSS3, ATIC, TGFBR2, CCT6A, GMPS, IFITM2, RPL19, RPL30, PPM1G, PRKAR2A, TOM1L1, TESC, NOC3L, COQ9, ALDH1B1, STOML2, NDUFA3, MSMO1, USP22, PTCD3, FGB,
SERPINA3, LANCL1, PPA1, CHURC1-FNTB, THOC7, PDHB, LAPTM4B, HMGB1, PRPS2, FTL, NUDC, SERPINA1, MINPP1, HIGD1A, RAB8A, BNIP3L, PREB, TBCB
